7d WY
Rattus norvegicus, Enrichr library TG GATES 2020

Set type: genes differentially expressed in rat or human cells and tissues after a compound
Resource: https://toxico.nibiohn.go.jp/english/

Genes (1717):
Shank2, Mrps18b, Elovl6, Tgm1, Apom, Pdia5, Tcf7, Cd48, Islr, Gfra1, MUP8, Timcc, Cpt2, Gale, Wwc2, Spmip11, Serpina3n, Rcc2, Cmss1, Rbpms, Tap2, Slc22a5, Aqp9, Chd9, Pitpnm1,
Alg9, Pex11a, Nup133, Dhcr7, S1pr1, Creb3l3, Ppp2ca, Apex1, Extl1, Resp18, LOC100911946, Mettl15, Slc60a2a, H1f10, Pank1, Dusp14, Psma2, Slco1b2, Sec24d, Impa2, IRGM1, Cidea, Itga2b, Kmo, Nup37,
Irx1, Cdpf1, Hdip1, Ptprf, Plekhf1, Crem, Cdh17, Snx21, Iars2, Gpr155, Guk1, Fyb1, Chkb, Kmt5a, Clec4f, L3hypdh, Alas1, GM50478, Slbp, Tor1aip2, Tle1, Aarsd1, Calr3, Lrat, Nim1k,
Vtn, Ttc8, Fbxo21, Dnajc12, Ikbip, Hsdl2, Glyat, Bub1, Ppox, C1qbp, Ndufaf4, Pth1r, Lst1, Zbtb20, Pde4b, Ptgfr, Tubb4b, Ugt2b15, Dhtkd1, Slc41a2, Mterf2, Noc2l, Adgra1, Rimkla, Ccna2,
Cyp4v3, Cmbl, Apoa2, Aco1, Rnd2, Med31, Kif18b, Atoh8, Coq3, Arhgap26, Pxmp4, Akap7, Pkib, LOC100912469, Rab3ip, Thoc6, Cstf2, Csf1r, Selenon, Apool, Timm17a, Cenpk, Elp6, Nr3c1, SUPT3,
Rgl1, Cops7a, Umps, Acadvl, Suds3, Ipo5, Smim1, Napsa, Nudt3, Adgrf5, Glt1d1, Ftcd, Pex11g, Tusc3, Eif4ebp1, Nemf, Cd200r1, Flvcr2, Sulf2, Gorab, Xtbd1, H2ax, Tgoln2, E2f5, Cox14,
Abhd16a, Gls2, Limk2, Mmp2, Prkaa1, Exosc7, Slc25a42, Copg1, Col4a5, Lysmd2, Pctp, Mphosph10, Zfp202, Epcam, Yars2, Tor3a, Ten1, Duoxa1, Stard10, Pm20d1, Cyp3a18, LOC100912093, Atp2b2, Col18a1, Pgam5,
Insig2, Lsm3, Pon3, B3gnt2, C1h11orf24, Gadd45g, Cntrl, Prrg4, Ddx18, Slc3a2, Cyp39a1, Slc25a13, Acmsd, Cluh, Rtn4rl2, Ptprk, H2AW, Kcnk5, Lgals9, Ccni, Pde4dip, Pxdn, Irf1, Nab1, Hebp2,
Tpbg, Ttc28, Arhgef28, Prrc2a, Cav2, Dennd2d, Casp4, Ipo11, Ltv1, Ift122, Arhgap12, Dusp1, Nmd3, Gusb, Acsl4, Cyp2t1, Tnfrsf9, Ndufaf7, Odf2l, Hyou1, Kgd4, Dcxr, Il18bp, Gstp3, Slc17a4,
Psmg2, Rbp2, Uhrf1, Ppcs, Ruvbl1, Lgmn, Cdc73, Nherf2, Mybbp1a, Hip1r, Tcerg1, Angptl2, Thnsl2, Ciao2b, Cds1, Sult1a1, Slc39a8, Mtrf1l, Timm9, Mapk1, Txnip, Acp3, Thop1, Pdgfra, C8h11orf65,
Avpi1, Ssu72, Nuf2, Chchd10, Hat1, Nup205, Adig, Ppp2r2b, Ddx21, Mtmr11, Cdc42ep1, Tspan7, Cenpq, Slc20a2, LOC100912031, Hao2, Anxa7, P4hb, Acsl1, Zfand2a, Nabp1, Rcl1, Chic1, Pex19, Gnat3,
Prrc1, Slc46a3, Ccnf, Gpcpd1, Ptgs1, Asrgl1, Jcad, Ppih, Plk2, Eif2a, Klf10, Lima1, Racgap1, P2ry2, Fn3k, Arhgef19, Acot7, Nutf2, Zyg11b, Gmpr2, Etv5, Mamdc2, Pno1, Pabpc4, Cry1,
Papss2, Slc43a1, Tspo, Bex3, Gar1, Lztfl1, Slc66a2, Nags, Usp38, Hadha, Ptrh2, Ift52, Aqp3, Map4k4, Acadsb, Mapkapk5, Mtrf1, Myo1c, Acad10, Mreg, Mta3, Avpr1a, Rab31, Ppm1h, Lox,
Fundc2, Otub2, Dpys, Urad, Ier3, Abhd15, Krt23, Sel1l, Acbd6, Psmd12, Myo10, Nucleolin, Cyp2j3, Tma16, Stard3nl, Sapcd2, Cdca3, Rapgef4, Wipi1, Rad23a, Gne, Tm7sf3, Fbxl4, Itih4, Ctsc,
Pah, Clybl, Msrb3, Prelid2, Gstm7, Myo18a, Tbc1d17, Zeb2, Scpep1, Med11, Adtrp, Tnfaip3, Psmd6, Lrig1, Tef, Ptgr3, Cr1l, Dusp6, Mrps12, Dctn4, Ctps1, Tomm5, Tex264, Dctpp1, Npdc1,
Ttc32, Pggt1b, Spc25, Coq10a, Abca8a, Dynll2, Slc27a5, Ifitm3, Klkb1, Cmya5, Slc2a2, Ifitm1, Lrg1, Hmgn2, C2cd2l, Dpcd, Nipal2, U2surp, Stab2, Phf6, Abhd5, RT1-S3, Stn1, Eci2, C2cd2,
Zfp955a, Olr59, C5h1orf50, Wdr45, Blm, Fndc3b, Cox15, Mrps2, Ptprs, Plce1, Fgl2, Tkfc, Manf, Pex16, Asph, Awat1, Cdca2, Plin2, Tfam, Tenm2, Yaf2, Purb, Tomm20, Rnd3, Fmo1,
Zdhhc13, Plk1, Dnajc3, Mcfd2, Cep70, Cyfip2, Cadm1, Tmem163, Ube2e3, Knstrn, Akr1b1, Trib3, Zwint, Ppp2r3c, Uri1, Capg, Serpina4, Tpd52, Ezh2, Fabp7, Abcb9, Coq5, Wdr89, Myorg, Adamts12,
Ppp1r3d, Gna12, Gjd3, Cdca8, Nol6, Ppp1r3b, Kcnj15, Dhfr, Ncoa5, Ero1b, Hexim1, Acot3, Bmyc, Isoc2b, Suclg1, Chrna2, Tmem127, Plk4, Sec23b, Scarb1, Mospd2, Rogdi, Scrn1, Acsf3, Bfar,
Fastkd2, Gpkow, Mgat2, Rhob, RPS4L, Armcx1, Cpt1b, Rnf144b, Hpgd, Pank2, Ppfibp1, Stard5, LOC102552343, Reln, Mmp24, Pcmtd1, Snrpd1, Nbn, Vnn1, Eepd1, Hsd17b13, Stard13, Agpat3, Alcam, Ass1,
Rbp7, Thumpd3, Nrep, Cdca5l1, Rarres1, Gadd45a, Nolc1, Mtg1, Cyp2f4, Pcsk6, Gnmt, Dlgap5, Cited2, Dsg2, Psmb10, Lpcat3, Plekhh1, Slc44a4, Cyp4f1, Aldoa, Ccdc28b, Gm2a, Arap1, Mrto4, Clec4a3,
Diablo, Gchfr, Sh3bp4, C1qa, Immt, Hamp, Nr1d2, Ang, Pdcd7, Ptms, Nsmce2, Emilin1, Abcg8, Usp46, Apoc2, Ddhd1, Fcgr1a, Bud23, Peli2, Zfp655, Stac3, Axl, Ctnnbip1, Atad3a, Adss1,
Zmym1, Tceal1, Ugt2a1, Plcb4, Akr1c14, Neto2, Gnl3, Pbk, Bmp5, Slc25a10, Pclaf, Mlxipl, Slc25a15, Cgnl1, Cpq, Kif20b, Spsb4, Lgals3, Spata24, Krtap1-5, Ssr3, Dap, Rrp12, Mup4l1, Aldh1l2,
Dhrs4, Lipe, Slc28a2, Acot12, Lrrc51, Ttc7a, Mrs2, Itgal, Atxn7l1, Pla1a, Angptl4, Pradc1, Mlec, Cd14, Qpct, Lsm8, Ddhd2, Nkain1, Pold3, Vezt, Cfhr1, Upb1, Mthfsd, Ppa1, Esr1,
Pbxip1, Chchd3, Ucp3, Plau, Aldh1a3, Fbxl5, Unkl, Sbspon, Cxcl11, Mgll, Rdh7, Bdp1, Mrpl47, Ca5a, Gins1, Scd, Slc25a4, Ift25, Cdk10, Slc25a45, Ube2t, Exph5, Cnpy4, Neurl1, Tent5c,
Selenop, Kcna5, Cd163, Serpina7, Gaa, Rbis, Oxsr1, Psma7, Zfas1, Adar, Slc8a1, Ucp2, Cxcl12, Nceh1, Hpgds, Hbb-b1, Smarcc1, Bche, Mcrip2, Fgr, Csrp2, Snx24, Bloc1s2, Mbp, Ermard,
Slc46a1, Slc22a8, Fabp4, Slc16a1, Cd38, Ugt2b34l1, Slpi, Ednrb, Oaf, Bbs2, Acyp2, Tmem37, Twsg1, Kifc1, Bbs5, Etfdh, Fetub, Dao, Aoc1, Gnpat, Atp6v1d, Iqgap3, Raph1, Slc39a10, Nupr1, Gemin8,
Thg1l, Gucy1a1, Pcyox1, Ypel3, Rbmxl1, Rcan2, Aig1, LOC102551991, Tyk2, Akap12, Chchd7, Alkbh1, C13h2orf76, Cyp2j4, Plcb1, Ctps2, Dab1, Aldh5a1, Aldh3a2, Ptbp2, Nfil3, Itga7, Abhd12, RT1-CE5, Bcs1l,
Dnajb11, Itpr2, Fmo3, Lrp3, Haao, Atp8b4, Cacna2d3, Gart, Itgb3, Klhl25, Cd47, Cdk2ap2, Tmsb4x, Aurka, Fermt3, Mknk2, Ino80c, Acot2, Abhd11, Lepr, Oplah, Tmem14c, Il1rap, Gnai3, Slc22a30,
Trim47, Birc5, Tbl1xr1, Setd4, P2ry14, Acacb, Nfe2l1, Abhd4, Yars1, Hsd17b4, Eif2ak3, Tmem106b, Myo5b, Ceacam1, Ccdc90b, Naga, N4bp2, Fitm2, Cenpn, Rrbp1, Bmp8a, Msra, Nav2, Reep6, Sqle,
Mki67, R3hdm2, Aqp8, Ints6, Ccnb2, Acbd4, Gins4, St6gal1, Rassf4, Nt5e, Acad11, Ech1, Fxyd2, Pkdcc, Hspa4l, Hadhb, Skap2, Dph5, Rnf126, Sorl1, LOC102549726, Vldlr, Pnpla8, Fam174c, Paqr8,
Gsdmd, Cfi, Pdhx, Psat1, Lipc, Eif2s1, Madd, Crat, Otud6b, Niban1, Abhd6, Fabp3, Klf11, Abat, Asns, Hibch, Pip4p2, Ccnb1, Steap4, Slco1a1, Traf3, Srsf9, Phlda3, Zbtb44, Appl1,
Aurkb, Gas6, APOO-PS, Aqp7, Srfbp1, Idua, Nat8, Opn3, Ltbp4, Fancl, Apmap, Dus4l, Kng2, Tfpt, Hspb1, Pld4, Aco2, Ect2, Rab30, Parvb, Cks2, Prmt7, Dixdc1, Apcs, Slc25a36,
Rtn4rl1, Tysnd1, Stk4, Eci1, Hsd11b2, Anxa3, Maob, LOC102546784, Mnd1, Pter, Polb, Dstl1, Alpl, Slc35a3, Pmm1, Tmem38b, Ldha, Cdk1, Ptprj, Slc16a12, Osbpl1a, F5, Bdnf, Acaca, Hmmr, Sorbs1,
Dpp4, Zpr1, Hnrnph1, Tpst2, Tmem268, Ccdc34, Clcn5, Hlcs, Ncapd2, Lrpprc, Adcy10, Vipas39, Vwa8, Abhd1, Xrcc4, Prxl2c, Htatip2, Zmynd11, Polr1d, Cct3, Slc2a5, C8b, Rdh10, Ces1e, Adh7,
C1galt1c1, Gpx4-ps2, Rrs1, Trappc4, Fgfr3, Ndufa3, Rnps1, Cyp4f6, Fam32a, Srsf11, C5l1, Stra6l, Hsd17b10, Wipf1, Piezo1, Myc, Ppara, Rph3al, Rmnd1, Ppp2r2d, Tnfrsf12a, Slc30a7, Ablim1, Vasn, RT1-T24-4,
Pdxkl1, P2rx5, Fgf21, Id2, Cenpw, Pklr, Mplkip, Pla2g2a, Prkcd, Acot9, SMS-PS, Hyls1, Ecm1, Sdc4, Abcc8, Akr1c3l1, Vegfb, Tyms, Cldn25, Ccno, Abca4, Lactb2, Aebp2, Zfp612, Crym,
Swi5, LOC102552398, Mrpl50, Hmox1, Coro2a, Vps37b, Tlcd4, Ttc36, Flot2, Czib, Apoc3, Orc5, Arfgap3, Ndufaf1, Rmp24, Ca1, Acadm, Arpp19, Ssx2ip, Paqr7, Rpl23a, Lyrm2, Osgepl1, Cpt1a, Rpa2,
Adam22, Acot4, Adra1b, Tmed9, Serping1, Atf5, Csad, Ap1s2, Ccdc62, Gnpnat1, Zwilch, C4bpb, Thnsl1, Nectin3, C8a, TMEM170, Cpsf6, Epn2, Magohb, Rcan1, Cavin3, Pld1, Lgr4, Prc1, LOC102547242,
Rbbp8, Sema6a, Znrd2, Apeh, Btbd1, Mrpl51, Cct2, Pm20d2, Fzr1, Plaat1, Msh3, Oxsm, Fads1, C2h4orf46, Cenpf, Stk24, Pam16, Ugp2, Ldhd, Chek1, Rnf217, Surf4, Rxrg, Il6st, Apoa1,
Rars2, Aff1, Gde1, Mtmr12, Mbl1, Mecr, Iars1, Gpr108, Ostn, Spc24, Abcb1a, Pdss2, Enc1, Ptpn21, Oma1, Asgr2, Dmac2l, Gtf2h1, Rbfa, Prodh1, Tmem263, Rcbtb1, Rtca, Ppm1k, Arl14ep,
Rnf144a, Chd1l, Prxl2b, Phf19, Dut, Cul2, Mycl, Lrp5, Atp2a2, Smpdl3a, Cdkl2, Irf2bp2, LOC102554026, LOC290071, Lonp2, Lcat, Ehhadh, Ndufv3, Nopchap1, Cetn2, Smoc1, Mmd, Rpf2, Rbl2, Scarb2,
Slc27a1, Cd93, Ccdc66, Lamc2, Ift57, Tfpi, Asl, Rcn2, St3gal1, Plek2, Mims2, Borcs8, Mterf4, Smarca2, Gpc4, Trdmt1, Ripply1, Tcea3, Chpt1, Sdf2l1, B4galt1, Prss32, Igsf10, Cxcl1, Npepl1,
Ednra, Drosha, Hnrnpll, Aass, Obp3, Hsd11b1, Cct6a, Ccdc80, Coq7, Saxo6, Rnf5, Smim20, Rrm1, Slc22a25, Syf2, Usp11, Bspry, Itih1, Decr2, Bop1, Mgme1, Phtf2, Exo1, Pdcl3, Tle3,
Ccl6, Slc25a48, Cript, Omd, Stip1, Bmf, Nob1, Fads2, Lynx1, Gtf3c3, St6galnac4, S100g, Mrpl15, Comtd1, Hscb, Ifrd1, Dlc1, Nckap1l, Slc66a3, Aplnr, Fgfr4, Bmp4, Scfd2, Ak6, Hacl1,
Hccs, Slc6a6, Spink1, Mef2c, Nostrin, Gcdh, Kdr, LOC501038, Xpnpep2, Rhof, Slc27a2, Macrod2, Gmcl1, Scrn2, Ccdc86, Pck1, Ergic2, Ndc1, Colec11, Cxxc1, Foxa3, Ddx39b, Adipor2, Slc25a12, Tk1,
Pltp, Gpd2, Dpy19l3, Lpl, Amacr, 6430548M08Rikl, Gulo, Nrros, Ttk, C18h5orf63, Srsf10, Lmtk2, Tcf21, Cyp4a8, Cyp2u1, Sec61a2, Ddx28, Fabp2, Itgae, C11h21orf91, Smc6, Slc13a4, Abtb3, Pik3cb, Sack1d,
Shcbp1, Cldn14, Tram1, Tmem176a, Rasgrp3, Usf2, Stx5, Rgs16, Cdip1, Crip2, Slc26a1, Hspd1, Bclaf1, Cfhr4, Pcdh18, Osgin2, Tubb5, Cyp1a2, Slc16a6, Pon2, Mmd2, Slc29a1, Sez6, Tsr1, Nt5c3b,
Siah1, Sik2, Oga, Mgmt, TCPM1, Slc39a14, Rexo2, Ablim3, Sgms1, Ppp2r1b, Acp5, Sds, Tom1l3, Polr2e, Mpc2, Zdhhc2, Mgat4b, Ilf2, Rtp4, Trmt1, Metap1d, Fbxo33, Vcl, Bbox1, Trit1,
Laptm5, Trim59, Asf1a, Stard4, Vamp7, Cyp4a1, Lman1, Rnase4, Acads, Cacybp, Nt5dc1, LOC100912041, Gtf2h2, Psmd1, Id3, Maf1, Stxbp6, Nhlrc2, Slc39a3, Il17ra, Snx10, Ttc17, Nusap1, Gca, Eef1akmt1,
Prkcb, Adora2b, Tefm, Ppp1r14a, Exosc4, Ugt2b1, Adamts7, C1qb, Kif20a, Fam89a, Dusp22, Sun2, Sdc2, Trim37, Snrnp25, Mbd2, Vav1, P2ry1, Pdk4, Nr2c1, Ociad2, Cklf, Fabp12, Abcg5, Nox4,
Angptl3, Acadl, Sh3glb1, C8g, Spa17, Popdc2, Ehd3, Inhba, Aif1, Rasgrp2, Eif2b3, Drc3, Man1a1, Igfbp3, Arhgef26, Rap2c, Magee1, Nfat5, Fdx2, Hdc, Gramd2b, Sec61a1, C1qc, Grb10, Xdh,
Nap1l1, Ncald, Praf2, Sardh, Mpc1, Lclat1, Lrrc8c, Abhd2, Lysmd4, Nherf1, Tbc1d14, Smim22, Mettl16, Cth, Pgap2, Gzma, Abcc2, Rps24, Chchd6, Ppan, Znrf1, Vma12, Spag9, Hmgcl, Cmtm8,
Armc9, Slc38a3, Rdh5, Bcl3, Acaa2, Rbfox2, LOC684841, Cyp8b1, Alg8, Atp11a, C4bpa, Etfa, Polg, Abhd14b, Scrn3, Mlycd, Pex3, Rtn4, Ctss, Parpbp, Icoslg, Gla, Ica1, Mgat1, Nifk,
Clpp, Dnajb9, Selenoi, Micall2, Rfc4, Acsl3, Lyrm7, Acot1, Ugt2b34, Homer1, Grin2c, Tfb1m, Serpina3m, Pdxp, Prkdc, Sugct, LOC100911806, Tmem50b, Hpf1, Apip, Hsp90ab1, Dag1, Nop58, Vipr1, LOC100909491,
Ahsa1, Saxo4, Tmem209, Ghitm, Trmt6, Selenow, Pkhd1l1, Slc31a1, Ube2h, Trim2, Cyp4a3, Clmb, Slc35d2, TIC1, Cd1d1, Pheta1, Camk2d, Prune2, Slc33a1, Fgl1, Ccnd1, Slc37a4, Nr1i3, Snupn, Hdhd2,
Srsf7-ps4, Prkab1, Tpm3, Grpel1, Wsb1, Eif3m, Abcg1, Tyro3, Nif3l1, Coro7, Gpr146, Mtap, Cdkn3, Ptprm, Gfra3, Rangrf, Cobl, Smco4, Cmtm6, Pdrg1, Pkmyt1, Rabggtb, Tsc22d1, Stambpl1, Cd46,
Tp53inp2, Rad9b, Emc2, Dhrs7, CBM2, Dgat1, Slco2b1, Xrcc5, Gna14, Kntc1, Ube2e1, Trmt10b, Gprasp2, Eid2, Csrp1, Eif2b2, Nudt16, Timm21, Rhbdf1, Slc25a38, Adh4, Rarres2, Gramd1b, Gin1, Hdgfl3,
Dtd1, Rarb, Slco4a1, Sdc1, Arpc1b, Clec2d2l2, Foxn3, Cxhxorf38, Cabcoco1, Acot8, Sgcb, Xiap, Hyal3, Elapor1, Ndrg2, Psma4, Fgfr2, C2h3orf80, Frmpd4, Amh, Axin2, Dtymk, Aldh1a1, Bnip1, S100a10,
Tmem219, Melk, Espl1, Tufm, Arhgap11a, Arl6, Glrx3, Lsm11, Dio1, Fmo5, Pold2, Jam3, Nudt6, Shb, Slc15a3, Cdca7, Rapgef5, Ces1c, Mrpl17, Slc22a1, Dhdds, Ptgfrn, Exosc8, Cct8, Apoa5,
Zfp618, Trub1, Atp11c, Aspg, Ipo4, Slc25a20, Hnrnpa1, Slc7a7, Tm7sf2, Serpinf2, Elmod3, Pak1ip1, Cyp2j10, Magt1, Hes6, DYNLT1A, Mt2, Abhd3, Xylt2, Crybg2, Cadps2, Adsl, Dnajb5, Zfp455l1, Dact2,
C20h6orf136, Lin7a, Pts, Arsb, Pnpo, G2e3, Faxdc2, Mrpl49, Gpt2, Llph, Ctdsp2, Caprin2, Mcf2l, Smad7, Spin2b, Usp10, Crot, Nmt2, Eppk1, Pik3ap1, Txnrd3, Aacs, Cd5l, Ankh, Kif22,
Il33, Neu2, Aldh1l1, Commd6, Cyba, Slco1a6, Col6a3, Caprin1, Uox, Cystm1, Ggta1, GM4961, Adh1c, Sv2b, Cfh, Xpa, Lrrfip1, Aspm, B2m, Siral2, Dynlt3, Mylk, Cyb5b, Swap70, Orc3,
Psma1, Echdc1, Thrsp, Adap2, Ca3, Eif1b, Nsa2, Kif11, Lpin2, Loxl2, Egln2, Fkbp3, Kat2b, Myo1b, Stx2, Lyz2, Rida, Agtr1a, Mdfic, Ciz1, Ralgapa1, Apoc4, Stat3, Pgrmc2, Slc23a2,
B3glct, Pitrm1, Mmadhc, Apoa4, Rcor1, Cyp2d4, C1rl, Ethe1, Zfp423, Acat1, Cdc20, Serpina11, Igfals, Lyrm9, Pdcd4, Adam15, Tubb6, Etnk1, Miox, Pdgfrb, Gprasp3, Parp14, H6pd, Naa20, Ube2c,
Them4, Sult2a6, Hey1, Gsap, Agmat, Slc22a17, Jpt2, Mrc1, Tcn2, Ncapg2, Srd5a1, Nap1l3, Xpo4, Lpgat1, Timm10b, Fgf13, Lman2l, Dipk2a, LOC102550606, Mms22l, Tmem120a, Hmgcs2, Lgals2, C1S1, Glrx2,
Me1, Slc24a3, Fsaf1, Irf9, Hsd3b7, Cbx1, Psmb8, Slc39a7, Emc6, Hectd1, Ciroz, Creld2, Hdhd3, Cyp17a1, Ppp4r2, Ggcx, Serpine2, Sec63, Exosc5, Nsmce1, Idi1, Pcna, Sh2d4a, Slc6a20b, Nrp1,
Slc12a2, Fam117b, Slc4a4, Enpp1, Saraf, Rprm, Cyp3a9, Rab11fip4, Pdia4, Ankrd28, Plin5, Colq, Il1r1, Top2a, Htra1, Upf3b, Foxp2, Cpsf2, Kif23, Decr1, Fga, LOC134484068, Fcna, Rmdn2, Nol3,
Txlng, Serpind1, Tmem184c, H3c1, Cdh2, C18h18orf54, Agxt, Hacd2, Ccdc77, Mrpl16, Slc17a3, Tcirg1, Jun, Pycr3, Aldh2
